Septic Non Critically-Ill Patients GSE133822 3
Homo sapiens, Enrichr library RNAseq Automatic GEO Signatures Human

Study: GSE133822
Set type: genes differentially expressed between conditions of a GEO RNA-seq study

Up-regulated or higher (250):
RFLNB, TPX2, SCD, PPARG, HP, CDCA2, ROPN1L, PCLAF, HYCC2, SQLE, ADAMTS2, CDCA3, CYP19A1, AURKB, CARS1, SLC2A3, CDK1, STOM, IL1R2, IDI1, JMJD6, SLC4A1, IL10, CEP55, HPGD,
BMX, HMGB2, SOCS3, NCAPG, SHCBP1, GADD45A, AURKA, GYG1, DDIT4, TXNDC5, MMP9, PKMYT1, PYCR1, CYSTM1, TSPAN14, MACIR, MT1F, KIF24, TPST1, MUC1, TROAP, ALAS2, E2F8, UHRF1, SLA,
B4GALT5, RHAG, VWA5A, SAMD1, GNG10, DEPDC1B, TK1, MKI67, BIRC5, SRPK1, KREMEN1, LRP8, HBD, GSR, KLF9, DIAPH3, BUB1, S100P, EXO1, SLPI, C1QB, ITGA7, SLC7A5, MELK, CDC25A,
FAM20A, FHIP2A, ELMO2, CNN2, UBALD2, UGP2, TLN2, INSL3, PLK1, ADCY3, AREG, PLAC8, AMPH, DYNLT5, PPP1R3B, GGH, UBASH3B, C1QC, PIM1, CCND3, IQGAP3, CYTIP, HOXA10, GLDN, TMT1B,
YOD1, SLC39A8, KIF20A, POLQ, ORM1, UFD1, FCGR3B, MCM10, C1QA, ERO1A, S100A9, KIF11, HBG2, IFITM3, DAAM2, CKAP2L, GMNN, TTK, UBE2C, ALPL, CA4, FAM89A, SLC25A37, SLCO4A1, BAX,
MGAM2, GPRIN1, ELL2, MCTP2, NT5DC2, DLGAP5, RRM2, PGLYRP1, LBR, RNASE3, KIF14, UPP1, ZDHHC9, DBNDD2, CYP4F3, FKBP5, ANLN, ADM, KLF1, HMMR, H2AC16, MYBL2, CXCL1, SLC28A3, CHAC1,
TUBG1, ABCB6, ARG1, CA1, TXN, NACC1, KIF18B, SPRY2, HBA1, HBB, TEX2, MATCAP1, ESPL1, KIF4A, S100A8, ORC1, NUSAP1, SBNO2, RNASE2, NDUFB9, STAT3, CCNA2, COL23A1, MMP8, MND1,
CH25H, CLSPN, CDCA5, TBC1D24, ZFP92, RNASE1, DEPDC1, KIF2C, IGFBP2, MS4A4A, TOP2A, ASPM, FABP5, CD177, CD63, ADGRG3, ALOX5AP, CDC45, H3C8, RFXANK, CCNB2, PHLDA3, BUB1B, MYL6B, ACACA,
PRTN3, HBA2, GRB10, PTGER2, GYS1, MAN1A1, ANXA3, HOXA9, CENPA, GTSE1, LDHA, MPO, CLU, SKA1, CPE, H3C14, VAT1, SLC26A8, OIP5, ABCA13, BEX1, H3C15, FOXM1, FLOT1, CIT,
CDC6, NEK2, HJURP, JAK3, CRYBG1, HTRA3, LDLR, TRIP13, FN1, CEMIP2, CORO2A, DHCR24, RAB13, MGAM, CDYL2, E2F2, CDC20, HASPIN, RETN, VSIG4, IFITM2, KIF15, DYSF, S100A12, TFDP1

Down-regulated or lower (250):
ABCB4, ABHD10, AC004076.9, AC010547.9, AC013264.1, ACCS, ACSF2, ACSM1, ADAMTS5, ADGRG6, AFF3, AHNAK2, AHSA2P, AMACR, AMY2B, APBA1, ARMCX5, ARRDC2, ARSG, BBS1, BBS10, BLK, BTAF1, BTN2A2, BTN2A3P,
C1orf159, CACNA1F, CACNA2D3, CAMK1D, CAMK2D, CASS4, CCDC174, CCDC191, CCL2, CCNL2, CCS, CD1C, CD1E, CD200, CD22, CD79A, CDIP1, CFAP410, CHLSN, CHTF18, CIRBP, CLEC17A, CLEC4F, CLECL1, CLK3P2,
CLMB, COL19A1, COL9A2, COQ8A, CR2, CRY2, CTD-2245F17.3, CYP2U1, DBP, DCAF8, DDX5, DDX51, DET1, DGCR6, DHX35, DPEP2, DPH6, DYNC2H1, DYNC2LI1, ENHO, ENKUR, EPHX1, ERCC5, ERMARD, EXD3,
FAM161B, FANCM, FARP2, FBXL17, FCER1A, FCER2, FCGBP, FCRL1, FCRLA, FNBP4, FNDC11, FTCDNL1, GATM, GGACT, GPATCH2, HGD, HLA-DOA, HLA-DPA1, HLA-DPA2, HLA-DPB1, HLA-DQA1, HLA-DQB1, HLA-DQB2, HLA-F, HLA-G,
HSD17B3, ID3, IDO1, IFT140, IKBKB, IL18BP, INCA1, ING4, INPP5B, ITPR1, KCNIP4, KCNJ5-AS1, KDM2B, KDM4C, KIFBP, KLHDC10, KLHL21, LAMA2, LIMD2, LIPT1, LRFN2, MAP3K14, MAPKAPK5, ME3, MRPS25,
MS4A1, MYLK4, N4BP2L1, NAT9, NBPF11, NBPF12, NDRG2, NFE2L3, NIBAN3, NOXA1, NR1D1, NRBP2, OGFOD2, ORMDL1, OSGEP, P2RY14, PACRGL, PAX5, PDRG1, PDZK1IP1, PGAP3, PHLPP2, PLD4, POFUT2, POLL,
POLR1HASP, PPOX, PRKAB2, RABL2A, RASA4, RASA4B, RBM5, RBSN, RIOK2, RMP64, RNPC3, RP11-1212A22.4, RP11-347C12.3, RP11-514P8.6, RPL23AP1, RPL32P1, RSRP1, SEPTIN9, SEZ6L, SF3B1, SH2B1, SIGLEC6, SKIC8, SLC18B1, SLC24A1,
SLC25A45, SLC41A2, SLC4A3, SNED1, SNHG32, SNX29P2, SPG7, SPIB, SPNS3, SSBP2, STARD5, TCL1A, TEF, TELO2, TGIF1, TGM1, TIFAB, TIPE1, TMEM8B, TOGARAM1, TPK1, TPRG1L, TRIM4, UBOX5, USPL1,
VEZT, VPREB3, WDR70, WDR91, ZBTB46, ZC3H6, ZFP28, ZFP3, ZKSCAN4, ZNF112, ZNF12, ZNF136, ZNF160, ZNF17, ZNF175, ZNF180, ZNF211, ZNF223, ZNF23, ZNF263, ZNF266, ZNF3, ZNF304, ZNF324B, ZNF33B,
ZNF350, ZNF395, ZNF44, ZNF441, ZNF443, ZNF542P, ZNF555, ZNF561, ZNF565, ZNF582, ZNF589, ZNF597, ZNF606, ZNF641, ZNF696, ZNF721, ZNF736, ZNF763, ZNF77, ZNF772, ZNF773, ZNF799, ZNF816, ZNF837, ZNF860
